# AA-62-HP31_0.01uM

Organism: Homo sapiens
Source: Harmonizome dataset NIBR DRUG-seq U2OS MoA Box Gene Expression Profiles
Set type: drug perturbation
Association: gene-drug perturbation associations by differential expression of gene following drug perturbation
Measurement: gene expression by RNA-seq

Dose=0.01uM, Sapanisertib, FRAP1) Inhibitors;Phosphatidylinositol 3-Kinase delta (PI3Kdelta) Inhibitors;Mammalian Target of Rapamycin (mTOR;Phosphatidylinositol 3-Kinase gamma (PI3Kgamma) Inhibitors;Phosphatidylinositol 3-Kinase alpha (PI3Kalpha) Inhibitors targeting MTOR, PIK3CA, PIK3CD, PIK3CG (Novartis, 45375953)

Increased expression (51):
RPL13A, TMEM258, C12orf57, RPL28, RPS16, RPL10A, RPL30, MT2A, RPL19, NNMT, RPL15, RPS19, RPL35, RPS3, RPLP2, RPS10, RPS9, FAU, RPS4X, RPS7, RPL18A, RPS18, UXT, RPS5, RPS6,
ZNF90, RPL12, RPS8, RPL34, NBEAL1, ETV2, PFDN5, SSR4, MRPL13, RPL18, SERF2, RPL5, RPL36, IL18, NENF, NDUFA7, RPL11, MZT2B, TPT1, IFITM3, LGALS1, MGST3, RPS14, DNPH1, RPS11,
C19orf33

Decreased expression (11):
MAB21L4, VTI1A, DDIT4, PHGDH, CROT, LOC112694756, IFI30, CCT3, PSMD8, S100A10, SLC25A44

Link: https://pubchem.ncbi.nlm.nih.gov/compound/45375953
